Organism: Homo sapiens
Source: Enrichr library LINCS L1000 Chem Pert
Set type: genes differentially expressed after treatment with a drug or compound
Resource: https://clue.io/

Up-regulated or higher (80):
AASS, ABAT, ABCA1, ADCYAP1, ADH5, AKAP9, ALDOB, AMT, AMZ2, ANKRD12, ANXA2P2, AP3S2, APOE, ARF6, ASRGL1, BAHCC1, BNC2, BSPRY, C1QA, C5, C6orf62, CASKIN2, CCL25, CCND2, CCR3,
CD81, CDHR1, CEP104, CLDN7, CLN3, CRTC3, CRY2, DICER1, DMAC2, DNAH9, DTL, ELAC2, EP300, EPS8, EPS8L1, ERLIN1, FAM149B1, FOXC2, GPC1, HEMK1, HNF4G, HSP90B1, IDE, IGHM, IL16,
INVS, LAP3, LMF2, LOXL1, MAIP1, MAPKBP1, MATR3, MBNL1, NALF1, NREP, NRIP2, NUDT21, ODR4, P4HA2, PPAN, PRC1, PTK2B, RAD50, RNF34, SH3BP5, SPATA6, STUM, SYNGR3, TAF1A, TBC1D1,
TBC1D9B, UBE2C, UBQLN2, ZNF586, ZNF862

Down-regulated or lower (50):
- ADAMTS7 (ADAM metallopeptidase with thrombospondin type 1 motif 7)
- ALDOC (aldolase, fructose-bisphosphate C)
- ALPL (alkaline phosphatase, biomineralization associated)
- ANO10 (anoctamin 10)
- APOC1 (apolipoprotein C1)
- ARHGAP33 (Rho GTPase activating protein 33)
- ARID5B (AT-rich interaction domain 5B)
- ASMT (acetylserotonin O-methyltransferase)
- ATP9A (ATPase phospholipid transporting 9A)
- CALU (calumenin)
- CAPN9 (calpain 9)
- CCDC33 (coiled-coil domain containing 33)
- CCDC40 (coiled-coil domain 40 molecular ruler complex subunit)
- CCHCR1 (coiled-coil alpha-helical rod protein 1)
- CD3G (CD3 gamma subunit of T-cell receptor complex)
- CD4 (CD4 molecule)
- CGREF1 (cell growth regulator with EF-hand domain 1)
- CH25H (cholesterol 25-hydroxylase)
- COPB2 (coat protein complex I subunit beta 2)
- CTSD (cathepsin D)
- DCP1A (decapping mRNA 1A)
- DEFB1 (defensin beta 1)
- DENND3 (DENN domain containing 3)
- DENR (density regulated re-initiation and release factor)
- DNAH6 (dynein axonemal heavy chain 6)
- DYRK1B (dual specificity tyrosine phosphorylation regulated kinase 1B)
- FTSJ1 (FtsJ RNA 2'-O-methyltransferase 1)
- GATA2 (GATA binding protein 2)
- GNPAT (glyceronephosphate O-acyltransferase)
- GPR161 (G protein-coupled receptor 161)
- GPR88 (G protein-coupled receptor 88)
- HBB (hemoglobin subunit beta)
- KCNK15 (potassium two pore domain channel subfamily K member 15)
- KEAP1 (kelch like ECH associated protein 1)
- LAMP1 (lysosome associated membrane protein 1)
- LSM14A (LSM14A mRNA processing body assembly factor)
- NALF2 (NALCN channel auxiliary factor 2)
- NENF (neudesin neurotrophic factor)
- NPRL3 (NPR3 like, GATOR1 complex subunit)
- NRF1 (nuclear respiratory factor 1)
- PDE4DIP (phosphodiesterase 4D interacting protein)
- PIN1 (peptidylprolyl cis/trans isomerase, NIMA-interacting 1)
- PRUNE1 (prune exopolyphosphatase 1)
- PSMB10 (proteasome 20S subunit beta 10)
- QKI (QKI, KH domain containing RNA binding)
- RAB11B (RAB11B, member RAS oncogene family)
- SPAG7 (sperm associated antigen 7)
- TMEM97 (transmembrane protein 97)
- TSPAN3 (tetraspanin 3)
- UGGT1 (UDP-glucose glycoprotein glucosyltransferase 1)

Gene list: CPC013 MCF7 6H-BRD-K66254772-10.0
